# CDK19 knockdown human GSE38061 sample 2050

Organism: Homo sapiens
Source: Enrichr library Gene Perturbations from GEO
Set type: genes differentially expressed after knockdown, knockout, mutation or overexpression of the named gene
Resource: http://www.ncbi.nlm.nih.gov/geo/

Up-regulated or higher (367):
ABHD10, ABLIM1, ADAM11, ADAMTS14, ADGRF1, ADGRG1, ADIRF, AFTPH, ALDH1A3, ANO1, ANXA6, APOBEC3B, APOBEC3C, APOBEC3D, APOBEC3F, APOBEC3G, ARHGAP18, ARHGAP42, ARHGEF3, ARRDC1, ARRDC4, ARSG, ASAP2, ASIC1, ASS1,
ATL2, ATP2B4, ATRAID, AXIN2, B3GALT1, B3GNT2, BANK1, BCO2, BDNF, BHLHE41, BIRC6, BMP2K, BMP5, BTN3A3, BZW2, C1R, CAD, CALB2, CAMK1D, CAMK2D, CAMKMT, CAPG, CAPN6, CASP4, CAVIN3,
CCDC9B, CCNJL, CD22, CD33, CD44, CDC42EP2, CDC42EP3, CDK18, CEACAM1, CEBPZ, CEMIP, CEMIP2, CGREF1, CHDH, CLEC2B, CLIP4, CLMP, CMTM7, CNTNAP3, COBL, COMMD6, COX7A2L, CPOX, CR2, CRIPT,
CRY1, CTSH, CUEDC1, DAP, DBP, DCLK1, DCUN1D3, DENND5B, DNAJC5G, DOC2A, DPP4, DPYSL2, DPYSL3, DRD1, DUSP4, EEF2K, EFNB2, EGFR, EHBP1, EHF, EIF2AK2, EML4, EMP1, EPB41L4A, EPHA4,
EPS8, EVA1C, EYA4, F10, F3, FAM120B, FANCL, FAR2, FBXO11, FGF9, FIP1L1, FJX1, FOXN2, FRAS1, GABRG2, GALM, GALNT14, GALNT3, GALNT5, GCA, GCNT3, GDA, GEMIN6, GLCCI1, GLIS3,
GNG4, GOLGA6L10, GRIN2B, GSTM2, HERC3, HES1, HIVEP3, HLA-DPA1, HLA-DRB3, HLF, HNF1B, HNF4A, HOXB3, HOXB4, HOXB5, HOXB6, HOXB8, HOXB9, IFI35, IFIT1, IGF1R, IGKV3-20, IL17RB, IL18, INPP4B,
INSIG1, ITGA9, ITGB8, ITGBL1, JPH1, KHDRBS3, KHK, KIAA0040, KLF11, KLK10, KLK6, KLK7, KLRC4, KLRK1, KNOP1, KRT23, KRT7, KRTAP4-11, KRTAP4-2, KRTCAP3, L3MBTL3, LCN2, LGALSL, LHFPL2, LIPG,
LMF1, LRIG1, LYRM1, LYZ, MACC1, MAMDC2, MAML2, MAML3, MAP3K5, MB21D2, MBLAC2, MCAM, MDH1, MECOM, MEIS2, MICAL2, MIR31HG, MIR32, MIR622, MKNK2, MMAA, MMP17, MNS1, MOSMO, MROH6,
MSH2, MSLN, MSMO1, MTIF2, MVK, MYL2, MYOF, NDUFAF7, NFE2L3, NFIX, NOSTRIN, NPNT, NPTXR, NPY1R, NR2F1, NUFIP1, ODAD2, OTUB2, PAPSS2, PARK7, PCDHA12, PCSK9, PDCD6IP, PDE3B, PDLIM5,
PELI2, PER1, PER2, PER3, PHLDB2, PIGF, PIK3R1, PKN1, PLA2G7, PLAG1, PLCXD2, PLEKHA2, PLEKHH2, PLK2, PLSCR1, POPDC1, POPDC3, PPARD, PPARG, PPP3CA, PREB, PRKD3, PROM1, PRSS12, PRXL2A,
PTCHD4, PTGS1, RAB1A, RAB25, RAD51B, RALGDS, RASSF3, RBPMS, REL, RET, RGCC, RGS2, RHOB, RRAGD, RUNX2, S100A4, S100A5, SAMD12, SAV1, SCML1, SCRN3, SCUBE1, SDR16C5, SECTM1, SELENOP,
SELL, SEMA3A, SEMA3B, SEMA7A, SEPTIN3, SERPINA1, SERPINB1, SERPINE1, SGPP2, SINHCAF, SLC15A1, SLC16A6, SLC1A3, SLC22A31, SLC27A1, SLC2A1, SLC30A3, SLC33A2, SLC5A6, SLC6A20, SLC9A7, SMARCA2, SMIM3, SNORD116-6, SOCS5,
SOCS6, SOX13, SOX9, SPARC, SPRY1, ST8SIA6, STEAP4, STING1, STK39, STXBP6, SULT1C2, SUPT3H, SUSD2, TARBP1, TBC1D4, TCN2, TGFB2, TGM2, THSD4, THUMPD2, TINAGL1, TMC4, TMC5, TMEM141, TMEM63A,
TNFRSF21, TNFSF18, TNIK, TNNC1, TNS2, TNS3, TNS4, TRAF5, TRAPPC6A, TRMT61B, TSLIG3A, TSPAN1, TSPAN18, TSPAN2, TTC7A, TUSC3, TXNRD3, UBE2H, UCHL3, UCP2, UNC13D, USE1, VPS41, VSNL1, WASF3,
WDTC1, XYLT1, ZBED2, ZFP36L1, ZFP36L2, ZNF136, ZNF25, ZNF385B, ZNF512, ZNF607, ZNF675, ZNF704, ZNF827, ZNF84, ZNF91, ZP3, ZSCAN31

Down-regulated or lower (232):
ABCB1, ABHD3, ACADM, ACER3, ACSL5, ADI1, AMOTL1, ANGPTL4, ANXA10, AOPEP, APLP1, APOOL, AREG, ARHGAP24, ASCC3, ATF3, ATF6, ATG14, ATP10D, ATP6AP1L, BBS4, BMAL1, BTG1, C21orf91, CAP2,
CCN1, CD274, CDC73, CDK19, CEP135, CEP41, CEP97, CFAP119, CHAC1, CHIC2, CHN1, CHTF8, CLIP1, CLN5, CORO2B, CORO6, CPA4, CPVL, CRIP2, CSTA, CXCL8, CYP1A1, CYP2C18, CYP2C19, CYP2C9,
DAPK1, DDIT3, DDIT4, DGKD, DKK1, DLEU2, DLG4, DLX2, DNAAF11, DNAH6, DNER, DNMT3B, DOCK4, DRAM1, DUSP1, EFHC1, EGR1, ELMOD1, EML1, ENTPD7, ESAM, ETFDH, ETV1, FAM111B, FAM227A,
FBXO38, FER1L4, FN1, FYN, GABRE, GAS6, GDF15, GEM, GGH, GLI1, GON7, GRAP, GRK2, HBEGF, HECW2, IFRD1, IGFBP6, IGHG1, IQCN, ITPR2, ITPRIP, JMJD1C, JMJD1C-AS1, JUNB, KATNAL1,
KDM4A, KDM5B, KDM7A, KLF12, LAMC1, LHFPL6, LIFR, LMLN, LOC100508226, LOC283588, LOC729461, LURAP1L, MAGI1, MALT1, MAN2B1, MAOB, MAP1LC3B2, MDGA1, MDH1B, MED13L, MFSD2A, MIR15A, MIR15B, MIR181B1, MIR221,
MOSPD1, MPZL3, MRE11, MYBPH, MYH15, NEMP1, NMU, NR2F2, NR5A2, NRP1, NT5E, NUP88, NXPE3, OIP5, OR51B5, OSBPL11, P3H2, PALLD, PBX1, PCK2, PDGFC, PHC2, PIP4K2A, PLAU, PLPPR4,
PMAIP1, PMEL, POLR2A, PPM1N, PPP1R15A, PRKAA2, PSMC3IP, PTGS2, PWWP3B, PXDN, RADX, RAET1E, RBM24, RDH12, RHOBTB3, RIC1, RNF128, RNF182, RO60, RPS6KA5, SATB1, SCARNA13, SCARNA9, SCG2, SEMA3C,
SERPINB8, SERPING1, SERTAD3, SESN2, SH3RF2, SLC10A5, SLC1A4, SLC25A20, SLC36A4, SLC37A1, SLC6A16, SLC7A8, SLC9A2, SLCO1B7, SMPDL3A, SPATA17, SPP1, SPTSSB, SRD5A3, STC2, STK36, STK40, TACC2, TAF9B, TANK,
TBC1D19, TCAF1, TCTN2, TEX9, TFDP2, TGS1, THRB, TLN1, TM4SF19, TMEM107, TMEM167A, TMEM200A, TMPPE, TMTC1, TNFRSF10B, TRIB3, TRIML2, TSPAN5, ULBP1, USP40, VCAN, VIM, VWA7, VWA8, WASHC3,
WDR19, WDR5, WNT16, ZNF204P, ZNF468, ZNF701, ZNF804A

Study: GSE38061
